# CPC012 PC3 24H-BRD-K82837433-10.0

Organism: Homo sapiens
Source: Enrichr library LINCS L1000 Chem Pert
Set type: genes differentially expressed after treatment with a drug or compound
Resource: https://clue.io/

Up-regulated or higher (147):
AASS, ABCA4, ABI2, ABI3BP, ACSF2, ACTG1, ADCY2, ADH5, ADRA1A, AHNAK, AKT1, AMDHD2, ANP32A, ANXA11, AP1S1, AP3S2, APC2, APMAP, APOE, APOO, ARHGAP19, ARHGAP22, ARHGEF15, ARHGEF3, ARSD,
ASIC2, ASMTL, ASXL2, ATG9A, ATP11A, ATP1A1, ATP2B1, ATXN2L, AZGP1P1, BAP1, BIRC2, BRAP, BTD, C11orf71, CA4, CACNG4, CACNG5, CALU, CBLL1, CCDC144A, CCDC59, CCHCR1, CCKBR, CCL17, CCR9,
CD55, CD93, CDC14A, CDC40, CDKN2D, CEP68, CEP72, CEP76, CILP, CORO1A, COX7C, CPA2, CREB3L1, CRISP1, CSGALNACT2, CTAGE11P, CYP2R1, CYP2W1, DCAF11, DCTD, DIPK2B, DKK3, DNAH3, DNAI2, DNAJC6,
DPM2, DSG2, ENSA, ERAL1, ETV2, FBXL12, FERMT2, FLJ42627, GADD45B, GALE, GBE1, GFAP, GHR, GOLGA1, GPR107, GPR22, GRN, GTF2H3, HEMK1, HNRNPAB, HOXA11, HSD17B11, HTR5A, ICAM2, IFT122,
IGKC, IL22RA1, IVNS1ABP, JPT2, KAZALD1, KIF2C, KIF5C, KLHL21, LEPR, LRRC14, MIA2, MPIG6B, MVB12B, NFATC3, NKAPD1, NOX4, OAT, P2RY2, PAGR1, PDGFRA, PDK3, PKP3, PLS1, PNMA2, PPIL2,
PRCP, PTGDR, PTN, RBCK1, SNCA, SORBS3, TAF4, TALDO1, TANC2, TANK, TBXA2R, TLCD3A, TMCC1, TMEM230, TMEM97, TNFAIP8, TRAPPC3, UBQLN2, UGT8, VAV3, VWA7, WSB1

Down-regulated or lower (37):
OXCT1, NRAS, EIF4EBP1, SINHCAF, FAM120A, CIC, ASB1, LSR, CLEC1B, CELA2B, PRKACA, NCK2, STAT5B, EIF4ENIF1, CSNK1A1, AURKA, ADCK2, MAN2B1, DPY19L2P2, DAXX, ARHGAP15, CD86, ADGRB3, CDC42BPA, PTPRK,
NPM1, GTPBP4, KNOP1, UBE3C, NUDT7, ALDOA, CDC14A, TFDP1, DNPH1, GTF2H4, TMEM242, ADAM12
